# NDUFA8

Organism: Homo sapiens
Source: Harmonizome dataset LINCS L1000 CMAP CRISPR Knockout Consensus Signatures
Set type: gene perturbation
Association: gene-gene associations by differential expression of gene A following perturbation of gene B
Measurement: gene expression by L1000 assay

NADH dehydrogenase (ubiquinone) 1 alpha subcomplex, 8, 19kDa. The protein encoded by this gene belongs to the complex I 19 kDA subunit family. Mammalian complex I is composed of 45 different subunits. This protein has NADH dehydrogenase activity and oxidoreductase activity. It plays an important role in transfering electrons from NADH to the respiratory chain. The immediate electron acceptor for the enzyme is believed to be ubiquinone. [provided by RefSeq, Jul 2008] (NCBI Entrez Gene Database, 4702)

Increased expression (250):
SMAD3, EEF1A2, HSPA1A, G0S2, SLC38A1, TPBG, CAV1, GPX3, ACKR3, PLOD2, CRYAB, TNC, CAV2, TPD52L1, ARPP19, BLTP2, PDE8B, SCGB2A2, SERPINB8, CHRDL1, PFN2, CITED2, PXDN, S100A9, DNAJA3,
NPY1R, CANX, PLK2, HSPA6, ABHD6, S100A8, PPP1R1A, WASHC4, SERPINB2, ARMCX1, FABP4, PLIN2, FKBP4, TNFRSF10B, VNN1, DST, PCNA, HHEX, TNFSF10, LMO2, HBB, AIM2, MAPK6, PDZK1, ZIC1,
PFKFB3, CDKN1A, BAG3, GBP2, BST2, DUSP5, KYNU, CA2, ATP6V0A4, CYP26B1, GRB7, AP1S2, EHHADH, ARMCX3, IGFBP5, SIX2, POLR2D, FHL1, IL6, ATF3, MT1X, SLC38A2, WASF1, CA12, VLDLR,
PTGER3, DNAJB9, GOLGA8A, MAPK13, ADIPOQ, KANK1, HTATIP2, PPP1R15A, HOXB2, CIDEC, RTN2, RGL1, GLDC, DLD, BTG1, BHMT2, SAP30, DDX21, L1CAM, PROM1, RPL10, IFI16, APEX1, PITX1, PCLAF,
STOM, TRIP6, GAD1, PMAIP1, SETBP1, AMOTL2, AKAP12, ZHX2, FNDC3B, TMEM45A, NRCAM, SNX10, NELL2, LEPROT, H2AC6, CDV3, PDE10A, RFX5, CALB2, MAT2B, SLC2A5, MET, RND3, PPBP, OXA1L,
ZMAT3, STARD13, ME2, ISG20, ADM, GFRA1, IFIT3, LDOC1, FADS3, LITAF, GALNT14, PPP3CB, CHORDC1, TBC1D9, MDFIC, IL15RA, ALDH1A3, APOC3, INHBE, ADAMTS5, HSPB8, SLC30A1, TAOK3, NFE2L1, SNRPB2,
TIMM22, ATP1A2, CAMK2N1, ZBTB35, MSRB1, PFKP, REV3L, MT2A, CADPS2, KHDRBS3, SLC4A1, CFDP1, RNF146, MSL1, OLFM1, ZFPM2, LOX, CRP, CST6, DEFB1, RRAD, HK2, ZNF277, NAV3, NPM1,
DUSP3, HCRT, DSE, ITGB3, KCNJ16, MAN2A1, PLP1, FZD7, TNFAIP8, HOXB7, FLT3, F13A1, NMD3, SLC43A3, FKBP1A, CEBPB, HBD, TLR2, NFKBIE, SLFN12, PLTP, E2F2, ARNT2, WSB1, ITGA3,
PLAAT3, PLIN1, DHTKD1, THSD7A, TMEM243, VDAC1, HSPH1, SLC1A1, LEP, PHLPP2, MT1HL1, FKBP11, IRF4, VPS35, AMDHD2, ARID4A, GSTM3, DMTF1, SNHG14, ERP29, VEGFA, CTNNA1, NES, ITIH5, AKAP9,
DEPP1, LMBRD1, ITGA7, TFRC, ATAD2, KCNK12, NHERF1, ENTPD1, PSMD12, GLRX, ADA, TAX1BP1, CSRP2, MT1G, MIR22HG, SOX10, ASNS, HSPA12A, ACSL1, MAP1LC3B, GRAMD2B, POLR3E, CLCN4, TCL1A, PTPRG

Decreased expression (249):
HMGCS1, IGFBP2, CEACAM5, MAP7, DLK1, TSPAN8, DIPK1A, BGN, AGR2, AQP3, QPCT, DHCR24, HOPX, LGR5, CEBPA, SLC39A8, ENC1, ID1, RELB, LEF1, FGFR3, MANSC1, OLFM4, S100P, SERINC5,
EHF, TARP, PER2, OTULINL, GPX2, NFATC3, CHKB, DACH1, MICAL2, EXPH5, MSLN, NEDD9, LYZ, RNASE1, ID4, LOXL1, BHLHE41, COL5A2, NEBL, AEBP1, CEACAM6, PLXND1, AKR7A2, TCIM, CEACAM7,
SPINK1, MSMO1, SFTPD, NBL1, CD2, TMC5, DDAH1, S100A10, DSP, KLK11, SFTPC, PON3, IKZF1, LAMP3, ALDH3A2, LEFTY1, FOLR1, ELN, ELF3, ESRP1, UBR7, ADD3, CHERP, MMP7, CDH17,
ECM1, POLR2L, MUC5B, PPP2R5C, COL1A2, FBLN5, ACSL5, SIRT3, FKBP9, SPARC, CLIC5, SFTPA2, ADI1, ZDHHC11, BEX3, ACP5, PRSS3, PRKCA, NR2F1, AOC1, MYO1D, TSPAN4, SERPINB6, LOC283683, NOX1,
VWF, SLC44A4, CACNA2D2, TMSB15A, KLF5, PPP1R13B, GSTP1, CHP1, SQLE, TMEM255A, MXRA7, COLEC12, MYCL, CTSV, CD52, PGGHG, TFF3, EFNB2, TUBB4B, SCD, ATP8A1, BBLN, TLCD3A, LDLRAD4, CD3D,
FABP1, AMIGO2, TMEM176B, PAPSS2, FSTL1, NID2, DPYSL3, MYH11, GPX4, TPSAB1, RGCC, PHLDA2, ARSL, RNASE6, MMP12, TMEM176A, SPAG1, CASP10, MMP9, CLCA1, HDAC1, SPOCK2, COL6A3, NECTIN3, AREG,
PCP4, CTNNB1, FAM171A1, ACSM3, DDIT3, RAB25, IL20RA, NDNF, CYP51A1, LGALS4, NANS, MXRA5, TCF7, SCGB1A1, EFNA1, HSPA2, EPCAM, S100A2, PDCD4, PIN1, UNC13B, LCK, CFTR, PTGS2, LGR4,
ARHGEF40, PRR5L, FCGBP, DLX2, RGS1, C4BPA, FBP1, ATP5ME, SORBS2, BAD, CDH1, UBAP2, ANOS1, CRIP1, PCSK6, CD6, TUBA4A, MOXD1, SLCO1B3, TOX3, GATA6, SCNN1A, SAP18, RNF43, RAPSN,
CNTNAP2, FGL1, ITGBL1, PGC, PTGDS, HEPH, SLC47A1, EPHX1, DKK3, SPAG16, PLXNA1, COL10A1, PNMA2, CBR3, NNMT, RRAS2, FOLH1B, NLRP2, KLK10, GLB1L2, ENG, MLF1, EPHB3, ITGAE, RAMP1,
SERPINA1, LRRC31, MPC2, AMACR, HMGCS2, EML3, PLS3, SPINK5, EDNRA, EMP1, PRKCZ, SDC1, DNAJC12, F2R, HMG20B, ACTL6A, DDX39A, RPS4Y1, SERPINE2, FN1, FMO2, MLPH, BZW1, PKP3

Link: https://ncbi.nlm.nih.gov/gene/4702
